Organism: Homo sapiens
Source: Harmonizome dataset Carcinogenome Chemical Perturbation Carcinogenicity Signatures
Set type: small molecule perturbation
Association: gene-small molecule perturbation associations by differential expression of gene following small molecule perturbation
Measurement: gene expression by L1000 assay

Increased expression (194):
MVP, TIMP2, NANOS3, MLLT11, CDPF1, SQOR, LCN2, NOTCH1, VAT1, DSG2, FOSL1, ACOT9, STX1A, TUBB6, CXCR4, CNPY3, PNKP, EPN2, KIFBP, RALB, CAB39, GPER1, PRKCQ, PSMD2, TBPL1,
JADE2, STK10, LRP10, GPATCH8, PPP1R13B, INPP1, POLD4, XPNPEP1, CIAO3, SOCS2, TXNRD1, S100A4, KLHL21, CFLAR, PPP2R5E, MICALL1, E2F2, DNAJB2, SQSTM1, TOMM34, PROCR, S100A13, ZNF586, SOX4, PMAIP1,
DYNLT3, VGLL4, COG7, EPHB2, TMEM50A, ZFP36, RPS6KA1, NOSIP, VPS37B, RELB, DHRS7, GATA3, TP53I3, H2BC12, AHNAK2, IER3, CLTB, CHMP6, FPGS, LSR, CASP10, SMTN, SLC35F6, GRB10, ABL1,
MMRN2, TPD52L2, PELI1, STX4, BYSL, HTRA1, DNTTIP2, CSK, CDA, NCK2, CYB561, UBE2L6, MAP7D1, HOXA10, NPC1, TGFB1I1, IL4R, CEACAM1, MAD2L1BP, ATP6V1H, RFNG, EAPP, MEAK7, MAP1S, FASTKD5,
EIF2B2, CSNK1E, IGF2R, GADD45A, SMIM40, STXBP2, H2BC21, CTTN, NIPSNAP2, FLNC, MICAL1, TES, ARID4B, KDR, PORCN, CTNNAL1, MAPK13, SFXN3, PODXL2, PRRG2, SERPINB6, MAB21L2, SH2B3, NCF2, EMCN,
LAMC2, TICAM1, NELFE, FABP2, TRIB1, GABPB1, PXDC1, BPHL, RGS5, PPP1R11, BAD, MYH15, FAAP20, MON1B, KLHL36, ANGPT2, DBN1, SGCB, AP1B1, IFT57, NACAD, ADGRE5, TRIP4, ZNF362, UCHL3,
SOX17, MYH9, SLC35F2, TUBAL3, EPS8L3, PSMB8, MEGF8, CYTH2, MMP26, CRX, TIE1, PHOX2A, RGL2, ROBO3, APOBEC3F, KLF7, DOCK6, KIAA0408, RBKS, TMEM156, DIPK1A, S1PR1, ATP6V1D, PLEK2, MTCH1,
RHBDF1, RAB9A, MCOLN1, EFNA2, PSMD9, CORO1A, FRMD4B, MEST, SLC38A12, SEMA3G, TP53BP1, CBARP, EBNA1BP2, PRKCD, LRCH3, AARSD1, DEF8, TRIM39-RPP21, AHDC1

Decreased expression (198):
CEBPA, HSD17B11, ABCB6, B4GAT1, FGFR4, SLC5A6, PGM1, PEG10, PECR, CDK1, TIMM9, PLEKHJ1, TBC1D10C, PSMG1, KLHDC2, LSM6, G3BP1, HMGA2, ADI1, HACD3, EPB41L2, BLCAP, TOP2A, CHEK2, SLC37A4,
MELK, TOR1A, HMGCS1, DNAJA3, NFKBIA, HADH, SLC2A6, POLE2, CCNA2, PRPF4, GOLT1B, GLOD4, ST6GALNAC2, CRELD2, PRUNE1, UGDH, RPS4Y1, BLMH, AMBP, TSEN2, TARBP1, ALG6, ERBB2, LDHD, SLC35H1,
MLEC, CNDP2, BNIP3, TOMM70, NCAPD2, ATP6V0B, AURKB, UBE2C, IARS2, ITIH3, PARP1, C2CD5, SERPIND1, TIMM8A, TMED10, USP6NL, TCTN1, CDC6, SUV39H1, RFC2, ZDHHC6, DHRS2, AKR7A2, HMOX1, MAT1A,
RMI1, STAT1, ACAA1, PSME2, NIPSNAP1, SERPINC1, PSRC1, ETFB, ICAM3, UBXN8, ARFIP2, GMCL1, PHGDH, NFIL3, PCCB, MBL2, POLR1A, ZW10, ATP2B1, SMCO4, KDM3A, WASHC4, RTRAF, KDELR2, AGMAT,
ASF1B, DBF4, POLR1G, ERBB3, TMEM97, GAMT, MAD2L1, AHSG, SLC2A10, UXT, TMX1, PPIF, DAG1, EML4, MBNL3, SIGLEC15, DHFR, SERPINF2, FGL1, PIPOX, CDK6, BRIX1, SCD, AK4, ASGR1,
CD320, ITIH2, TERT, APOM, CCDC85B, LRIG1, CPB2, SERPINA7, YKT6, MSH6, NXT2, APOH, GLUL, TMEM267, GPC3, ATP7B, EED, TIMM22, PUS1, FST, MORC4, PPFIA4, LAGE3, FGA, USP1,
CPSF4, SCML2, WNT5A, ITFG1, ERLIN1, GLDC, PAGR1, SMC5, HERPUD1, MAP4K4, APOC3, TIMM10B, DBI, SESN1, INTS3, PGRMC1, PIP4K2B, KIF14, SORL1, FAM20B, TUBD1, UQCR10, FBP1, GINS1, CAAP1,
NUP88, COPZ1, LYRM1, OXA1L, TMEM33, HPX, ECH1, VAV3, HAT1, PDLIM1, ZNF200, PSME1, GFPT1, DENND2D, PCBD1, TGDS, ITGB3BP, CRTAP, CYB5A, ELP5, CNNM3, SAA4, MYO10

Gene set: CRCGN012_HEPG2_24H:M14
2,2',5,5'-tetrachlorobenzidine 20.0 um perturbation at 24 h in HEPG2 (Carcinogenome)
